Organism: Homo sapiens
Source: DSigDB
Evidence: expression signature from Connectivity Map microarrays

Down in MCF7 cells (3):
DIO2, SON, TOP1

Up in MCF7 cells (20):
- BTG2 (BTG anti-proliferation factor 2)
- CDH5 (cadherin 5)
- CLMN (calmin)
- CYP26A1 (cytochrome P450 family 26 subfamily A member 1)
- CYP26B1 (cytochrome P450 family 26 subfamily B member 1)
- DHRS3 (dehydrogenase/reductase 3)
- ELF3 (E74 like ETS transcription factor 3)
- EPAS1 (endothelial PAS domain protein 1)
- FAM30A (family with sequence similarity 30 member A)
- HOXA1 (homeobox A1)
- HOXA5 (homeobox A5)
- LOC100652777 (group 10 secretory phospholipase A2)
- PHLDA1 (pleckstrin homology like domain family A member 1)
- PLA2G10 (phospholipase A2 group X)
- SCNN1A (sodium channel epithelial 1 subunit alpha)
- SKAP2 (src kinase associated phosphoprotein 2)
- SLC22A5 (solute carrier family 22 member 5)
- SOX9 (SRY-box transcription factor 9)
- TGFBI (transforming growth factor beta induced)
- TRIM2 (tripartite motif containing 2)

Compound: TTNPB
